Organism: Homo sapiens
Source: Enrichr library LINCS L1000 Chem Pert
Set type: genes differentially expressed after treatment with a drug or compound
Resource: https://clue.io/

Up-regulated or higher (53):
ABAT, ADA, AFF1, AMFR, B4GALT1, CASP2, CDKN2A, CGA, COBLL1, COL4A5, COLEC12, CRYAB, CTSW, DAPK1, DPP4, EIF2S3, EIF5A, GADD45B, GALNT7, GPC3, GUCY1A1, HERC5, HMOX1, HSPA1A, HSPA2,
HSPA8, HSPB8, IFIT1, IFIT3, ISG15, KRT19, MSMB, MX1, MYL9, NKX3-1, NME4, NPEPL1, NXN, P4HA2, PIK3R3, PLA1A, PRKCB, PROM1, PRSS23, PTGIS, QPRT, SCUBE2, SLC1A1, SRC, STK26,
TARP, TPM2, TSPAN13

Down-regulated or lower (80):
- ANXA1 (annexin A1)
- AQP3 (aquaporin 3 (Gill blood group))
- ARL4C (ARF like GTPase 4C)
- C1S (complement C1s)
- C6orf62 (chromosome 6 open reading frame 62)
- CAPN2 (calpain 2)
- CAST (calpastatin)
- CCNA2 (cyclin A2)
- CCNF (cyclin F)
- CD9 (CD9 molecule)
- CDKN1A (cyclin dependent kinase inhibitor 1A)
- CKAP4 (cytoskeleton associated protein 4)
- CLCA1 (chloride channel accessory 1)
- CLEC11A (C-type lectin domain containing 11A)
- CLEC2B (C-type lectin domain family 2 member B)
- CXCL8 (C-X-C motif chemokine ligand 8)
- CXCL9 (C-X-C motif chemokine ligand 9)
- DDX3Y (DEAD-box helicase 3 Y-linked)
- DPYD (dihydropyrimidine dehydrogenase)
- DPYSL2 (dihydropyrimidinase like 2)
- DUSP4 (dual specificity phosphatase 4)
- DUSP6 (dual specificity phosphatase 6)
- EMP1 (epithelial membrane protein 1)
- EPHA2 (EPH receptor A2)
- EPHB2 (EPH receptor B2)
- EREG (epiregulin)
- ETV1 (ETS variant transcription factor 1)
- FABP7 (fatty acid binding protein 7)
- FGFR3 (fibroblast growth factor receptor 3)
- FOSL1 (FOS like 1, AP-1 transcription factor subunit)
- GBP1 (guanylate binding protein 1)
- GPER1 (G protein-coupled estrogen receptor 1)
- GZMA (granzyme A)
- GZMK (granzyme K)
- HBEGF (heparin binding EGF like growth factor)
- HOPX (HOP homeobox)
- HP (haptoglobin)
- IER3 (immediate early response 3)
- IKBKE (inhibitor of nuclear factor kappa B kinase subunit epsilon)
- IRS1 (insulin receptor substrate 1)
- ITGA6 (integrin subunit alpha 6)
- JUN (Jun proto-oncogene, AP-1 transcription factor subunit)
- KYNU (kynureninase)
- MCL1 (MCL1 apoptosis regulator, BCL2 family member)
- MMP12 (matrix metallopeptidase 12)
- MUC5B (mucin 5B, oligomeric mucus/gel-forming)
- NEFL (neurofilament light chain)
- NET1 (neuroepithelial cell transforming 1)
- OLFM4 (olfactomedin 4)
- PCSK1 (proprotein convertase subtilisin/kexin type 1)
- PHLDA1 (pleckstrin homology like domain family A member 1)
- PLAT (plasminogen activator, tissue type)
- PLAU (plasminogen activator, urokinase)
- PLBD1 (phospholipase B domain containing 1)
- PRKCA (protein kinase C alpha)
- PRKD3 (protein kinase D3)
- PRNP (prion protein (Kanno blood group))
- PXMP2 (peroxisomal membrane protein 2)
- RAP1GAP (RAP1 GTPase activating protein)
- RGCC (regulator of cell cycle)
- S100A8 (S100 calcium binding protein A8)
- SERPINB5 (serpin family B member 5)
- SKAP2 (src kinase associated phosphoprotein 2)
- SLC38A1 (solute carrier family 38 member 1)
- SNAI2 (snail family transcriptional repressor 2)
- SOX9 (SRY-box transcription factor 9)
- SPARC (secreted protein acidic and cysteine rich)
- SPARCL1 (SPARC like 1)
- SPRY2 (sprouty RTK signaling antagonist 2)
- SRGN (serglycin)
- TFF3 (trefoil factor 3)
- TGFBR2 (transforming growth factor beta receptor 2)
- TMEM158 (transmembrane protein 158)
- TOP2A (DNA topoisomerase II alpha)
- TRIB2 (tribbles pseudokinase 2)
- TSPAN7 (tetraspanin 7)
- VDR (vitamin D receptor)
- VEGFA (vascular endothelial growth factor A)
- VSNL1 (visinin like 1)
- WSB2 (WD repeat and SOCS box containing 2)

Gene list: LJP005 HCC515 24H-radicicol-0.37
